Organism: Homo sapiens
Source: Harmonizome dataset Carcinogenome Chemical Perturbation Carcinogenicity Signatures
Set type: small molecule perturbation
Association: gene-small molecule perturbation associations by differential expression of gene following small molecule perturbation
Measurement: gene expression by L1000 assay

Increased expression (604):
CDPF1, FOXO4, DNM1, CGRRF1, TAC4, CBR1, ST3GAL5, STX1A, UBE2L6, H2BC12, CSK, ALDOC, GNAI2, PLA2G15, POLD4, CARMIL1, DFFA, ZDHHC6, DUSP6, GSTZ1, MYC, LGMN, TCEA2, PRKCD, AMDHD2,
NIT1, ARFIP2, INTS3, MVP, ID2, COG7, ABCC5, ABHD4, BNIP3L, DRAP1, DYNLT3, CCND3, TMEM50A, STXBP2, TIMP2, CNPY4, NOTCH1, PPP1R13B, SKIC2, GFOD1, BAMBI, TBC1D10C, ATG2A, DYRK3, TIAM1,
GPR162, SYNE2, MLLT11, CYP11B2, CCDC71, HLA-DMA, CIAO3, CEBPZ, ZNF646, BBC3, PPARD, SHC1, TWF2, MCOLN1, NUCB2, PTPN1, STK10, TBPL1, CYB561, TCEAL4, USP6NL, NPDC1, NCOA3, ELAVL3, DYNC2I1,
INPP4B, KCTD17, TIPARP, GRN, SHARPIN, PNKP, CCDC92, LSR, HABP4, TNFSF12, GIPR, RPL39L, SPI1, TERF2IP, AARS1, FGD6, MALT1, CALM3, PLCH2, RSU1, DENND2D, SEMA6C, HMOX1, SETD1A, ZNG1A,
RBKS, SLC25A4, SYP, CXCR4, TNFRSF13B, CELF3, BORCS6, TMEM121, KIF5C, UBE3C, ARVCF, RAC2, ABHD6, FRMD4B, ARMCX4, H2BC21, PHKG2, TXNRD1, YPEL5, CATSPER2, ANO10, PLCL1, LRP10, WDR44, IQCC,
TLE6, SLC2A6, MAGEH1, CAB39, GSDMB, GOLGB1, BACE2, RPS6KB2, ALAS1, TRAPPC14, CYP21A2, INPP1, IGFBP3, HSD17B14, TRAPPC6A, ZNF205, PRKACG, H1-2, DAG1, PPP1R16B, THEMIS2, APBB1, GPSM3, CYTH1, TMCO1,
SDK2, STIMATE, ARAP1, ARL3, NMT2, IKBKE, BIN3, MAPK3, TCF15, CYCS, DOC2A, PCDHA9, DTX2, SYT12, GLRX, CASP9, GAL3ST4, ATP6V0D1, FBXO2, NPHS1, ANO2, GABARAPL2, DOK4, PLPPR2, SLC12A9,
CARD14, CAP1, GPR137B, SLC50A1, ROM1, USP20, LIG4, SPIN2A, CFB, E2F2, KIAA1614, GPR45, RUBCN, CYP17A1, NLGN3, TCAP, SNAPC2, NECAP2, CLDN6, CCP110, COPB2, MAST3, MUC3B, TNFSF9, RFNG,
EFNA3, UGDH, GM2A, MSH5, CYP2A13, RASAL2, ORMDL2, TRIM62, UNC93B1, TBXA2R, ARSF, LPCAT4, GBX1, ENPP4, PTP4A3, PPP4C, SLC6A7, PLCB3, PICK1, EGR1, FABP2, PARD6A, SLC25A44, SLC8B1, FURIN,
COG2, RBM12B, NPR1, HDAC7, MAF, GSTP1, CLTB, RND1, ALX3, PSMD9, FUZ, RUNDC3A, ARMCX5-GPRASP2, PLXNB3, PIK3R2, COLQ, MYL7, AP1B1, PIM2, NXPH4, DDX10, MUC13, IL10RA, ARPIN-AP3S2, GBA1,
SPTBN5, MNAT1, TTLL3, HESX1, NR1H2, STUB1, LTB4R, IDUA, AKAP8, LSM14B, ARHGAP25, ADGRD2, CAMK1D, GRINA, CORO1A, SLC2A4, NOSIP, LTA, NR5A1, GCC2, ACVR1, ERI3, MAP7, LMF1, MADD,
IKZF1, ACP5, LRCH1, MDFI, AMPD2, REPS2, ACTL8, ATP1B1, CCL2, RNF167, AIPL1, SH3BP5, MYO9A, CNNM4, SLC35A1, TUBA4A, CEP290, SH2B1, PRR14, FABP3, TRAFD1, VPS28, PPFIA3, KIF2C, TFEC,
SPSB3, KIFC3, TMEM40, LIN37, YTHDF1, TARS2, ZCCHC14, SPEG, MSR1, MTNR1B, HTRA1, TM6SF1, CDK5R2, FBXW7, ZMYM1, FAM246A, ICAM1, H2AC6, FBXO46, ZBP1, GIPC1, HMG20B, H2BC4, ABCB8, SIX1,
ROGDI, ELL, SH3BP1, TBX4, BAX, PLA2R1, AKAP8L, EVX1, FKBP6, VAMP8, SGMS1, IL18BP, ZNF212, KCNJ5, LINC02210-CRHR1, RNF170, PSORS1C1, CRX, HCFC2, CTR9, NPL, ZFC3H1, SIRT4, SCARB1, CALHM2,
CLTC, UCN, ZFP36, CALCRL, CLCN1, CCNJL, ABCG1, BCAS4, STAT3, PCDHGB5, PARP6, HIBCH, KIF16B, RUSC2, OSGEPL1, SEPHS2, DNAJB2, OPTN, GRWD1, GJC2, PCDH1, TMEM63A, BMP7, TM9SF2, HAO2,
CERS4, HPCAL4, H2BC5, PI4K2A, PPP2R5A, LTB, IFNW1, EXOSC4, SLC9A3, CRLF3, GDAP1L1, SIN3B, USP15, DNAJB1, TRIB1, JPH2, TARBP1, NFKBIL1, FFAR3, ZDHHC13, CLPX, NFASC, STAT4, CD52, BCKDK,
DKKL1, AMN, KANK3, ZNF574, ACAD10, CLEC16A, NEU2, FAT1, TLK2, SCAMP5, IGF1R, FUT7, SSTR2, UNC13A, STXBP1, USP9X, PDZD7, H2BC17, ARID4A, SEMA3F, TOR1B, DUX4, EDC3, SH3GL3, SOCS2,
KRT3, GNAT1, ARF3, TSHZ2, AASS, GET1, FAM110D, HS3ST2, PRR13, PCYOX1L, MAN2C1, HPSE, MYCT1, TREX2, RPS6KA1, ZNF589, ASB6, DSE, PPP2R5B, ARHGDIG, EFNB1, FAXDC2, KDM3A, SLC28A1, TESPA1,
OR3A2, ICAM5, MYL10, PDE6D, ZNF79, SCNN1D, EPN2, GRIA2, ASIC4, TRIM52, ADGRG1, SYNDIG1, ANKRD55, TSNAX, SACK1E, RAB21, MAPK8IP3, DNALI1, SSTR3, IL36R, MYF5, ERCC2, RASA4, ERBB4, VWA7,
CHGB, MAP3K3, PAOX, VEZT, P2RX2, MXI1, SNAI1, HUNK, ZNF821, DOCK2, ATP6V0C, ACOT8, HSD17B10, NOTCH2, TSC22D4, ABCB9, PBXIP1, FRS2, NRIP2, CIC, KCNQ1, B3GALT2, RAB3A, CYP11B1, PTAFR,
PCDHA10, MACO1, DNAAF8, AHDC1, SYTL2, SLC7A7, KCNAB1, SLC17A3, LRP2, SCYL3, SARAF, AGL, EIF2B2, RASGRP2, SLAMF1, DACH1, DDB2, WBP1L, ADRA2B, LRPAP1, EPHB2, ACBD4, BEGAIN, GRB14, NME7,
TBX6, CAND2, CATSPERB, MKNK1, SZT2, ALOX12B, ATP6V1E1, TDRKH, PLK3, OR11A1, KCTD13, RASGRP3, PIGU, TAF1, CDH9, S1PR5, CPLX3, KCNA10, NACAD, UBE2A, TMEM59L, VAMP4, PLXDC2, ULBP2, CUBN,
OSTF1, INTS5, CRYGD, CLIC5, FHIT, ARHGEF3, KCNK1, CREB3L2, BAZ2A, NCR3, TRIM45, BEST1, DNAJC28, RIN1, ROBO3, IQSEC2, CSRNP3, NAB2, TGFB1, KHDC4, RBMY1J, CDH22, ZNF696, PRKCQ, CBX4,
RBP3, HECTD3, OSGIN1, CSNK1G1, NYX, PAIP2B, MEF2B, B3GALT5, GNB5, ST8SIA4, ZNF362, CDA, EXOC6B, GABRD, YIPF2, NOX5, ADGRL1, JUP, PGF, TUBG2, TRDMT1, SCRN3, OXCT2, P3H4, OPN1SW,
FOXC1, DOHH, HTATIP2, FBXO22

Decreased expression (353):
SLC5A6, SLC35F2, ADI1, CD320, RPIA, PGM1, TCTN1, KEAP1, PLOD3, CRELD2, FAIM, TRIB3, CNDP2, PSMG1, PCCB, SUV39H1, LOC124907782, TATDN2, ST6GALNAC2, TMEM109, PLK1, NUP85, CCNA2, ZW10, FOSL1,
SLC7A5, CCDC86, HMGA2, TCERG1, SOAT2, STAP2, NNT, CASP7, RRAGA, ITGAE, PPP2R3C, PECR, DCTD, LSM6, PLEKHJ1, ABL1, SACM1L, CDK1, MYBL2, MELK, ISOC1, NFKBIA, ECH1, ATF5, DNM1L,
PHF2, LRRC41, ERO1A, HMGCS1, ETFB, PCBD1, NT5DC2, TSPAN4, TM9SF3, UBE2C, MRPS16, GTPBP8, CDK4, TMEM97, BDH1, TLCD3A, ICAM3, MAPK13, ITGB5, GLOD4, ELAC2, RCC1L, SPAG7, HMGCR, AURKB,
PSMB10, FOXM1, CHEK1, CDC25A, PUF60, STAMBP, CCNB2, POLE2, AURKA, CTSL, CDC45, DERA, MRPS2, ZBTB35, IARS2, EXOSC8, GDF15, COPS7A, RAP1GAP, FBXO5, ANXA7, NUP62, TPM1, KLHL21, TIMM9,
NUP54, ENOPH1, SPC25, CRYZ, MYLK, SREK1, PCK2, GNPDA1, NUP88, HJURP, RPS4Y1, CDCA3, GBE1, YKT6, FANCG, ASPSCR1, FBXO7, UFC1, MAPKAPK5, SRMS, C2CD2, FDFT1, SKA1, SLC35B1, POLA2,
BNIP3, DSG2, NSMAF, DNAJC9, BIRC5, HADH, CYREN, CRTAP, TTK, ACOT2, NEIL3, MAD2L1, POLR1G, PSAT1, PPP1R8, GALE, TFDP1, OGFOD3, RFC3, TTC19, MICALL1, USP22, TRIP13, DECR1, HEBP1,
MRPL23, DAZAP1, MRPL19, KIF15, POLR2I, CDC6, PSMA3, SCMH1, ASGR2, SENP6, MSRA, DUS1L, DBF4, YARS2, SOX4, BARD1, TEAD4, DPP3, NCAPH, SPAG4, MYO19, LSM5, TIMCC, TIMELESS, LMNB1,
RAD51AP1, TSPAN6, NDC80, POLK, CAPNS1, NCK2, SPDEF, OXA1L, SMC4, LYRM1, NSD2, EXO1, OXCT1, TERT, DEPDC1, AIMP2, SDAD1, MTMR2, SERPINF1, LDHD, IPO5, CHAF1B, SMN2, FXN, CHAF1A,
RPH3AL, HRAS, AHSG, CDT1, AKT1, CENPA, MRPL12, ATIC, GTPBP6, YRDC, ZBED1, IRAK1, ACAA1, PPIE, IFRD2, MCM10, B4GAT1, MRPS7, SCCPDH, CPNE3, TRAF1, CNPY3, LSM7, EPCAM, GUF1,
PROS1, BIRC2, XRCC3, MTHFD2, CX3CL1, LPGAT1, NFKB1, INHBE, MRPL34, COL6A2, STEAP1, CCDC59, CPSF7, GTSE1, ABT1, CARS2, CLUH, PXMP2, RBFA, SHCBP1, CDK5R1, TNIP2, HSPD1, PARP2, ANP32B,
PIMREG, NR2F6, PSMB6, MEX3D, EGF, MEX3C, NUDT15, PLK4, PTS, FANCC, BCL7B, PPIC, ELOVL2, KIF11, CNOT9, GLDC, FAM174C, TSKU, TMEM33, ITFG1, TPGS2, LANCL2, UFL1, SLC25A13, RFC2,
ECHDC1, COL4A2, APOA2, RBM14-RBM4, TRAP1, UBA2, POLE, E2F8, TNIP1, ECT2, RELB, THOC1, DEAF1, RBM15B, PHF11, LSM3, ALG9, ACADM, IGHMBP2, ITIH2, TIMM13, RXYLT1, FXYD3, PIGK, ANAPC15,
PAICS, SLC25A38, TUBGCP5, MRPL18, MLH1, SSRP1, SETMAR, SUMO4, ZCCHC8, MYDGF, STX18, MGST2, SYPL1, DPH2, THYN1, PARPBP, ENOSF1, ENTPD6, CCNB1, SDF4, CEP55, GPRC5C, ADGRA3, HACD3, DNAJC11,
HMMR, DHX30, SCRN1, MRPS30, EIF5, ADSS2, PFAS, TTF2, ANKRD49, KIF18B, PSMD8, MRPL3, MED17, CIRBP, PGC, PROSER1, CHURC1-FNTB, HBZ, PGCKA1, FASN, PARP4, SEH1L, OIP5, MBNL1, VCP,
PTPN3, VAV3, QTRT2

Set: CRCGN012_HEPG2_24H:K10
vorinostat 2.5 um perturbation at 24 h in HEPG2 (Carcinogenome)
